# CPC014 MCF7 6H-ct-incb-10.0

Organism: Homo sapiens
Source: Enrichr library LINCS L1000 Chem Pert
Set type: genes differentially expressed after treatment with a drug or compound
Resource: https://clue.io/

Up-regulated or higher (4):
- CARMIL1 (capping protein regulator and myosin 1 linker 1)
- MATR3 (matrin 3)
- PRR15L (proline rich 15 like)
- RAD50 (RAD50 double strand break repair protein)

Down-regulated or lower (5):
TRAM2, IL1B, HLA-DRA, ELAVL1, HK1
